# BRD-K56411643_-666_A375_6.0_h_10.0_um

Organism: Homo sapiens
Source: Harmonizome dataset LINCS L1000 CMAP Signatures of Differentially Expressed Genes for Small Molecules
Set type: small molecule perturbation
Association: gene-small molecule associations by differential expression of gene following small molecule perturbation
Measurement: gene expression by L1000 assay

Increased expression (84):
1060P11.3, ADM, ALDOC, ARHGEF2, ATF3, BAG3, BCAT1, BHLHE40, BNIP3, BNIP3L, CCN1, CD55, CD69, CDC42BPA, CLEC2B, CPM, CSRP1, CTSZ, DCN, DDIT3, DDIT4, DEPP1, DIPK1A, DNAJB1, DUSP1,
EFNA1, EGLN3, EGR1, EIF1, ENO1, ETS2, FADS1, FOSB, FXYD6, GADD45A, GADD45B, HBP1, HCAR3, HERPUD1, HK2, HMGCS1, HMOX1, HSPA1A, HSPA6, HSPH1, IER2, IER5, INSIG1, JUN, JUNB,
JUND, KDM3A, KLF2, KLF4, LRRC15, MAFF, MME, MMP3, MXI1, NDRG1, NFKBIA, NR4A1, NTRK2, OGN, OSR2, PAPSS2, PDGFRA, PELI1, PMAIP1, PPP1R15A, PXDN, RCBTB2, RGCC, RGS10, RGS16,
RHOB, RUBCNL, SFRP4, STC1, SUPV3L1, TNNT1, TRIB1, ZFP36, ZFP36L2

Decreased expression (33):
- CCDC85B (coiled-coil domain containing 85B)
- HLA-DPB1 (major histocompatibility complex, class II, DP beta 1)
- CCNA2 (cyclin A2)
- CALU (calumenin)
- TM9SF2 (transmembrane 9 superfamily member 2)
- SELENOT (selenoprotein T)
- FUCA1 (alpha-L-fucosidase 1)
- CEMIP2 (cell migration inducing hyaluronidase 2)
- JADE1 (jade family PHD finger 1)
- EREG (epiregulin)
- LGALS3 (galectin 3)
- AURKA (aurora kinase A)
- MAGED1 (MAGE family member D1)
- PPP3CA (protein phosphatase 3 catalytic subunit alpha)
- PLK1 (polo like kinase 1)
- NPY (neuropeptide Y)
- PRSS23 (serine protease 23)
- ADD3 (adducin 3)
- FZD7 (frizzled class receptor 7)
- TRAPPC4 (trafficking protein particle complex subunit 4)
- KRT7 (keratin 7)
- TNC (tenascin C)
- CCND1 (cyclin D1)
- SRP54 (signal recognition particle 54)
- GALNT2 (polypeptide N-acetylgalactosaminyltransferase 2)
- B3GNT1
- ATXN1 (ataxin 1)
- CDH2 (cadherin 2)
- CIRBP (cold inducible RNA binding protein)
- CDK1 (cyclin dependent kinase 1)
- CCNF (cyclin F)
- DKK1 (dickkopf Wnt signaling pathway inhibitor 1)
- TCN1 (transcobalamin 1)
